Gene list: CRCGN013_HEPG2_24H:O23
Species: Homo sapiens
Database: Harmonizome dataset Carcinogenome Chemical Perturbation Carcinogenicity Signatures
Description: (e)-3h-indol-3-ylidenemethanol 1.32 um perturbation at 24 h in HEPG2 (Carcinogenome)
Set type: small molecule perturbation
Association: gene-small molecule perturbation associations by differential expression of gene following small molecule perturbation
Measurement: gene expression by L1000 assay

Increased expression (11):
E2F2, SNAP25, IKZF1, UBQLN2, MAP7, ADAT1, PROS1, CHN1, HYOU1, TCFL5, LOC122526780

Decreased expression (15):
OXA1L UGDH DNM1L EGF C2CD5 FASTKD5 ZDHHC6 NRIP1 MAP4K4 SUPV3L1 TM9SF3 MAPK13 TNIP1 VDAC1 RFC2
